CRCGN014_HEPG2_3H:G02
Homo sapiens, Harmonizome dataset Carcinogenome Chemical Perturbation Carcinogenicity Signatures

pirinixic-acid 40.0 um perturbation at 3 h in HEPG2 (Carcinogenome)

Set type: small molecule perturbation
Association: gene-small molecule perturbation associations by differential expression of gene following small molecule perturbation
Measurement: gene expression by L1000 assay

Increased expression (61):
- INPP4B (inositol polyphosphate-4-phosphatase type II B)
- BACE2 (beta-secretase 2)
- ABCC5 (ATP binding cassette subfamily C member 5)
- MYLK (myosin light chain kinase)
- MAP7 (microtubule associated protein 7)
- ADRB2 (adrenoceptor beta 2)
- ANO1 (anoctamin 1)
- HERC6 (HECT and RLD domain containing E3 ubiquitin protein ligase family member 6)
- MYBL2 (MYB proto-oncogene like 2)
- CBR3 (carbonyl reductase 3)
- C2CD2 (C2 calcium dependent domain containing 2)
- NUDT9 (nudix hydrolase 9)
- LCN2 (lipocalin 2)
- MNAT1 (MNAT1 component of CDK activating kinase)
- PPARG (peroxisome proliferator activated receptor gamma)
- MELK (maternal embryonic leucine zipper kinase)
- GPER1 (G protein-coupled estrogen receptor 1)
- RPL39L (ribosomal protein L39 like)
- TBC1D10C (TBC1 domain family member 10C)
- RPP38 (ribonuclease P/MRP subunit p38)
- MLLT11 (MLLT11 transcription factor 7 cofactor)
- RRS1 (regulator of ribosome synthesis 1)
- STX1A (syntaxin 1A)
- ST3GAL5 (ST3 beta-galactoside alpha-2,3-sialyltransferase 5)
- CRTAP (cartilage associated protein)
- DENND2D (DENN domain containing 2D)
- BZW2 (basic leucine zipper and W2 domains 2)
- NOSIP (nitric oxide synthase interacting protein)
- JADE2 (jade family PHD finger 2)
- CHN1 (chimerin 1)
- SCCPDH (saccharopine dehydrogenase (putative))
- CXCR4 (C-X-C motif chemokine receptor 4)
- TAC4 (tachykinin precursor 4)
- SLC38A6 (solute carrier family 38 member 6)
- DDX10 (DEAD-box helicase 10)
- STAT3 (signal transducer and activator of transcription 3)
- MPZL1 (myelin protein zero like 1)
- TRAM2 (translocation associated membrane protein 2)
- PARP1 (poly(ADP-ribose) polymerase 1)
- EVL (Enah/Vasp-like)
- CRISP3 (cysteine rich secretory protein 3)
- SIDT1 (SID1 transmembrane family member 1)
- TIMP2 (TIMP metallopeptidase inhibitor 2)
- SCUBE2 (signal peptide, CUB domain and EGF like domain containing 2)
- PUS1 (pseudouridine synthase 1)
- RRAGC (Ras related GTP binding C)
- MITF (melanocyte inducing transcription factor)
- CEBPD (CCAAT enhancer binding protein delta)
- PTER (phosphotriesterase related)
- SLC25A13 (solute carrier family 25 member 13)
- SLC44A4 (solute carrier family 44 member 4)
- KIFBP (kinesin family binding protein)
- LDLRAP1 (low density lipoprotein receptor adaptor protein 1)
- MANBA (mannosidase beta)
- RAB4A (RAB4A, member RAS oncogene family)
- TNFRSF14 (TNF receptor superfamily member 14)
- HMGA2 (high mobility group AT-hook 2)
- MLPH (melanophilin)
- HLA-DRA (major histocompatibility complex, class II, DR alpha)
- TSPAN1 (tetraspanin 1)
- TRAK2 (trafficking kinesin protein 2)

Decreased expression (37):
- IARS2 (isoleucyl-tRNA synthetase 2, mitochondrial)
- CCNB2 (cyclin B2)
- LDHD (lactate dehydrogenase D)
- TLR4 (toll like receptor 4)
- HAT1 (histone acetyltransferase 1)
- MAPK13 (mitogen-activated protein kinase 13)
- RRP12 (ribosomal RNA processing 12 homolog)
- SNX11 (sorting nexin 11)
- GNAS (GNAS complex locus)
- LOC124907782 (dual specificity protein phosphatase 22)
- TXNDC9 (thioredoxin domain containing 9)
- REEP5 (receptor accessory protein 5)
- NR2F6 (nuclear receptor subfamily 2 group F member 6)
- EEF1B2 (eukaryotic translation elongation factor 1 beta 2)
- MCOLN1 (mucolipin TRP cation channel 1)
- ITFG1 (integrin alpha FG-GAP repeat containing 1)
- PSMD4 (proteasome 26S subunit ubiquitin receptor, non-ATPase 4)
- GPATCH2L (G-patch domain containing 2 like)
- DNAJC15 (DnaJ heat shock protein family (Hsp40) member C15)
- PLAC1 (placenta associated 1)
- DUSP14 (dual specificity phosphatase 14)
- PRAF2 (PRA1 domain family member 2)
- PRPF4 (pre-mRNA splicing tri-snRNP complex factor PRPF4)
- OCEL1 (occludin/ELL domain containing 1)
- LRPAP1 (LDL receptor related protein associated protein 1)
- GTF2B (general transcription factor IIB)
- NKRF (NFKB repressing factor)
- DOK2 (docking protein 2)
- RNF167 (ring finger protein 167)
- IGFBP3 (insulin like growth factor binding protein 3)
- INKA2 (inka box actin regulator 2)
- PMM2 (phosphomannomutase 2)
- INHBE (inhibin subunit beta E)
- RPL39 (ribosomal protein L39)
- ASS1 (argininosuccinate synthase 1)
- NAGA (alpha-N-acetylgalactosaminidase)
- KIAA0232 (KIAA0232)
